Set: CPC013 HT29 6H-BRD-K93578426-10.0
Species: Homo sapiens
Database: Enrichr library LINCS L1000 Chem Pert
Set type: genes differentially expressed after treatment with a drug or compound
Resource: https://clue.io/

Up-regulated or higher (9):
CARMIL1, ASPN, DSG2, ABL1, NOTCH1, HSD17B11, SLC22A1, ADH5, DENR

Down-regulated or lower (8):
ANK1, ATP2A3, PHC1, SMYD3, NPM1, DPF2, LMX1B, KRT31
